# Oxidopamine

Organism: Homo sapiens
Source: Enrichr library LINCS L1000 Chem Pert Consensus Sigs
Set type: genes differentially expressed after treatment with a drug or compound
Resource: https://maayanlab.cloud/sigcom-lincs/#/Download

Up-regulated or higher (248):
UBQLN2, TATDN2, NDNF, LRRC15, PDGFC, RBM5, MAOB, SELENBP1, IFT88, MAGED2, C1S, PRDX2, DST, SNAI2, MOXD1, ENPP2, RBM3, SOX4, ALB, ABCC3, MAGED1, ENO2, ASNS, IL13RA1, HNRNPA1,
SMC1A, DEPP1, CDK1, MRTFB, NCOA2, MMP13, ASPN, CHGB, SLC1A3, RAMP1, SOD2, GSTA1, SPINK1, NCALD, GPX1, VSNL1, MXRA5, MFAP4, PLTP, MAFB, PTN, LMO4, ABAT, AKR1B10, ANG,
ZNF395, CFB, IRS1, CD163, EFHC1, UBA1, NMNAT2, GAS2, FGF9, AUTS2, RIPOR2, IRF8, HILPDA, GANAB, IGF1, APLP1, TOX3, CP, PLAU, COL7A1, SLC39A14, STAT6, MMP3, HPGD, MYRF,
CPB2, CSF1R, ID1, SETD5, DOCK4, FAM169A, SERPINF1, TMPRSS3, CFI, VDR, MALT1, CRYM, NELL2, VEGFA, TTR, CBX6, COL2A1, COL5A2, TPPP3, FAP, TF, HEATR1, FBLN1, LUM, AEBP1,
MREG, GLUL, TMPRSS4, EIF1AX, DDX3X, OFD1, COL16A1, RGL1, WFDC2, NID1, PI4KA, TSPAN13, PBK, KDM5C, SORBS2, TSPAN7, CHI3L1, PTK7, SLC39A8, PPOX, RBM34, PSCA, PKM, VPS13C, LZTFL1,
ST6GAL1, ALDH1A1, GBP2, C4BPA, PDGFRA, MAN1C1, SERPINA3, OXA1L, ROBO1, GPC3, PQBP1, KDM6A, PCSK6, APOH, WNT5A, MUC5B, DNAJA3, EML3, C3, TLR2, NRGN, ASS1, DIO1, C1RL, LUC7L3,
CD44, CD14, MKNK1, FGB, SLC35E2B, CADM1, CALM3, TGFBI, FGG, MMP10, CD34, MRPS31, LHFPL2, ABLIM1, SERPINA1, CA2, GRIA2, COPS7A, TNS3, MMP9, CYFIP1, PIK3CD, KMO, RAI14, ATP6V1B2,
CNPY2, CHN1, MDFIC, ACOX2, ZNF638, SCGB2A1, TIA1, NFATC2IP, DNMT1, KLHDC3, SHC1, SPON1, TULP3, FGFR3, ANKRD10, ESR1, GPRASP1, XPC, LPAR6, ISLR, AGT, SLCO2B1, CLNS1A, SLC2A1, VRK2,
HMGCS2, COL14A1, CEP57, DCPH1, CDC20, SERPINA5, FMOD, EFR3A, AKR1C1, PCOLCE, UFC1, C1R, SYBU, RAP2A, NCOR2, JAM3, POLR1C, LTBP2, MACF1, TMT1A, AKAP11, DCN, TM2D3, ANXA4, TCF4,
ERBB2, AKR1C2, TBC1D2B, IL32, COMP, MMP11, CIAO3, CES1, NDRG2, EBNA1BP2, CHST1, PEG3, F13A1, ZFP36L2, EPS8, LEF1, SCG5, CRBN, TCF12, COL11A1, RADX, LTB, STEAP3

Down-regulated or lower (244):
PERP, BCAS3, PDGFD, MMP12, GPC4, TLR4, GNAS, PLOD2, RCAN1, DLK1, RRAGD, EAF2, NFIB, SELPLG, CEACAM1, LXN, IRX5, CYBRD1, GALNT3, CTSG, RPS4Y1, PLAT, SPARC, PRTN3, RPL36,
SYNM, REG1B, LRRC37A3, KCNJ16, NUP85, PRRG1, PSMD5, STOM, GALNT7, TOR1A, VPS28, EIF4E, CHPT1, HSDL2, APOLD1, EIF1, TLK2, ICAM2, SUPV3L1, ZNF329, BANK1, MAP1LC3B, TACC1, SLC12A2, TARP,
OGFRL1, FOXF1, RAB11FIP1, TSPO, SYNGR3, PADI2, OGFOD3, MTCL1, MGAM, CPM, JPT1, SPATS2L, GPD1L, TGFA, NXPE3, PCP4, OLR1, MAP7, SLC26A3, TENT5C, WWTR1, TPK1, NR1H2, EDN1, CXCL8,
HERC5, PMEL, CTNND1, AZU1, SDC3, AOC1, ACTC1, TNFSF10, STT3A, HBEGF, PAQR3, GHR, ALOX5, HSPA1A, LGALS1, DERL1, SELENOW, EIF5A, S100A6, CASP2, POLE3, CHST11, BAMBI, NDUFS8, HHEX,
TBPL1, ICA1, SGK1, KAZN, SORT1, PHACTR4, NLGN1, TYR, DCAF10, SYNGR2, NUTF2, TPD52, NAMPT, CSRP1, ALCAM, PUF60, CFD, FOSB, FGR, ENOPH1, FCN1, TM4SF1, LCE2B, FABP4, TUFT1,
PLAAT1, IFIT1, FABP5, PSPH, MSL2, LAPTM4B, PRKCD, HSPB8, IPO13, SNAPC1, TACSTD2, MT2A, SEMA6A, USP9Y, MYB, GMPS, GSTM3, DSP, ARMCX2, STK10, GREB1, SOAT1, SATB2, SOX10, ANXA3,
ISL1, ZNF586, TOPBP1, DDX3Y, ADAT1, CTSW, REG3A, GPX3, ACTG2, SCD5, GUCY1B1, CRYAB, SEL1L3, COL4A3, ADGRE5, NR1D2, SLC15A2, TSC22D2, MAOA, RNASE3, MAB21L2, KRT10, STUB1, MMP8, KLK11,
IMPA2, DNAJB4, HNRNPL, GATA3, SLC35F2, TFPI, KDM5D, NPY1R, GOLT1B, MRPS2, ALDH1A3, BASP1, ZNF652, PDZD8, TMEM38B, RBBP5, PRKAR2B, KLK7, CST7, TYRP1, KLF4, PBX3, CAPG, CITED2, SLC44A4,
DIXDC1, RNASE2, PRKD1, LILRA2, LDOC1, GYG1, PIK3CG, STRN3, GCA, OLFM4, HBS1L, SLC75A1, WIPI1, ELANE, EREG, NLGN4Y, RAP1B, NPY, RNF13, PRPF4, SSR3, EDF1, NEFH, EIF1AY, CCKBR,
CEMIP2, OPHN1, SRGN, PPM1B, PRG2, G0S2, IFI6, MLC1, TESK1, KLF2, FSD1, CHD7, RFNG, GNA11, RTN3, ZBTB10, TSPAN12, PPM1D, LEPR
